Cell-essential genes in EW-8
Homo sapiens, BioGRID ORCS

The 33 cell line GeCKOv2 dataset from PMID:27260156 was re-analysed using the CERES method in PMID:29083409 and this CERES dataset was loaded into ORCS. To identify gene hits at an FDR < 0.05, ORCS estimated FDRs for the CERES GeCKOv2 dataset using customized gold-standard positive and negative sets of genes. The custom positive set included genes essential in at least 90% of cell lines in both the CERES Avana dataset (PMID:29083409) and the 10 cell lines included in Bertomeu et al. (PMID:29038160). The custom negative set included genes essential in zero cell lines from one of the two datasets and in <=10% of the other dataset. Genes scoring among the top 1,500 in >10% and at least two cell lines in either of the following three studies were further filtered from the negative set: PMID:27260156, PMID:27760321, PMID:28162770.

Cells: EW-8 (Cancer Cell Line)
Setup: Timecourse, 21 Days
Phenotype: cell proliferation
Library: GECKO v2 (CRISPRn, knockout, Cas9)
Format: Pool, negative selection
Genes scored: 17627
Analysis: CERES
Hit criterion: Score.2 (FDR) < 0.05
Study: Aguirre AJ (2016), PMID 27260156

Hits (1875):
BUD31, POLR2D, UBE2I, ATP6V0C, CCNA2, PTPMT1, BRF1, POLR3A, RPS19, MYC, LONP1, CTDP1, NOP16, ISY1, HNRNPU, KPNB1, PSMB5, NUTF2, AFM, PRPF19, RPL32, DARS1, RPL18, AFG2A, FBL,
RACK1, POLR2C, SF3B1, SMU1, SNRPD1, CCT4, RFC5, NUP93, MAD2L1, RMP64, ALDOA, CDC45, RNPS1, RPL13A, IMP4, CDC23, PLK1, CLEC18C, RAN, EIF2B2, RPL3, PRPF38B, RPLP0, SFPQ, CIAO2B,
POLE2, DHX15, DDX41, RBM39, CDC16, PES1, POLR3H, PSMB4, DTYMK, PSMA6, CHMP2A, RPL38, NLE1, GAPDH, RPL34, NELFB, GEMIN5, LARS2, HSPA8, PPP4C, SPATA31A7, LSM2, EIF6, DBR1, PCNA,
SF1, MED30, TRMT5, HINFP, LSM11, ZFP82, RPS11, NFYC, GBGT1, IPO13, WDR82, SNRPC, ASH2L, AK6, NFS1, SART3, LIN37, POLR2E, RPL24, RPS20, GTF3C1, SPC24, CARS2, ERH, RPL37A,
DNM2, ANAPC4, GFER, RPL9, RRP9, EIF3I, TNFRSF13C, GOLGA8N, HARS1, RAD9A, POLR3K, NOP56, DUT, COPA, PSMA5, LSM7, PABPN1, VPS25, CTAGE8, TRMT112, FNTB, UBL5, POLR2L, DHDDS, MRPS21,
RPS5, SF3B5, PSMB3, SF3B4, GPX4, SMC6, PSMD12, GNB1L, USP14, WDR33, CCT8, WDR12, RPL23, CHEK1, EIF3D, BIRC5, NAA30, RPF2, TCP1, GTPBP4, NAA25, ECD, RBM25, UBE2N, RSL1D1,
AASDHPPT, RPS18, MRPL18, RPL12, TICRR, DDX49, UBE2M, HEATR1, SOD2, AURKA, SRSF3, TAF1B, ISG20L2, PTPN23, PABPC1, NCAPG, SYMPK, ARIH1, ORC6, WDR43, SNRNP25, TAF8, UPF1, PMPCA, NOP58,
TUBGCP4, RBM14, MARS2, SNRPF, CPSF2, CEP97, TP53RK, AGAP6, NPLOC4, WDR74, TRAPPC1, RPL36, RPS28, NOL6, GINS3, METTL1, RRM2, INTS8, SNW1, CRCP, MED8, PKMYT1, PELO, NUP85, DAD1,
RFC3, ERCC3, TPX2, SBNO1, NOP2, SNRPA1, NDOR1, NOB1, PAK1IP1, DHX9, RBX1, HTRA2, RPL4, NAE1, RPS13, HYOU1, WDR59, SKP1, UFD1, EXOSC8, VCP, RUVBL1, THAP11, PSTK, CPSF3,
ATP6V1B2, RNMT, XAB2, CCT2, DHX8, EIF2S1, POLR1E, IARS1, RPL15, EIF2B5, GTF3C4, MAX, HAUS1, TOMM22, DDX21, PSMB7, HNRNPC, PSMD7, ORC1, NOP10, RPL6, RPP38, POLR1H, IARS2, ELP6,
BARD1, SRSF1, SCD, EFL1, HAUS4, SEC61A1, EXOSC10, POLR3E, MRPL57, HSCB, VPS28, PPP1R10, NIP7, CSTF1, RPS15A, SRSF10, NRF1, SPDL1, BCAS2, WDR3, SS18L2, RPLP2, RPS24, ARMC7, RCC1,
ISCA2, NSMCE3, MED21, PPP2CA, POLD3, TUBG1, RAD21, TRIR, RPL30, RPL27A, CTU1, ABT1, CDC20, ECT2, RUVBL2, SRSF2, EXOSC2, E4F1, AGAP5, HAUS3, CDIN1, TSEN54, OSGEP, RPL13, SARS1,
RBBP4, TUT1, RPA1, NCBP1, TUBB, PSMA7, PDRG1, RPP14, NAA20, PPP1CB, SRSF7, PSMD1, NDUFS5, TONSL, ATP5PB, PSMB1, U2AF2, RSL24D1, POLR1C, PGAM1, NUCLEOLIN, EIF2B4, SUPV3L1, SMC4, KIF23,
U2AF1, SMC2, DHPS, WDR83, TUBE1, COPB2, VMA12, RPL11, CUL2, GRPEL1, NDUFB10, RMP24, YARS1, DBF4, ACTL6A, ST20-MTHFS, PHB1, NPAT, CENPW, TRAPPC8, NIPBL, NSMCE1, ARL2, GMPPB, SHQ1,
SNRNP35, TMA16, PHAX, HUS1, NUDT21, SSU72, PRIM1, TBC1D3F, RANGAP1, PSMA3, TEDC1, CDIPT, COPE, URB1, RPS10, XRN1, UQCRC1, PRPF6, GPN3, RPL8, PHB2, NOM1, CDC7, FARSB, UBA3,
DDX59, PFDN6, SEH1L, MRPL53, PDCD2, RPA3, NAA50, COA7, POLD1, ACTR6, MRPL44, MRPS16, WDR70, TBL3, LARS1, ATP6V0D1, ELOB, PSMC3, PSMD14, UTP3, ATP5ME, PTMA, PRPF39, UTP20, PFDN2,
RABGGTB, CSTF3, PPIL1, NMD3, RPS23, RIOK1, CKAP5, EXOSC5, KNL1, PRMT1, ANAPC2, NUS1, SPC25, POLR2K, RAE1, TXNL4A, RPL19, PSMG4, ANAPC5, MRPL39, QARS1, EIF1, YY1, COQ2, MCM5,
SNUPN, SLC7A6OS, DDX20, PCBP2, ALG2, COPS4, TRAIP, CSNK1A1, SRP9, KARS1, SNAPC2, DDX10, TIMM23, REV3L, MFAP1, PSMB2, AP2S1, MTOR, FARSA, SRSF11, CAPZB, PRELID3B, WDHD1, NEDD8, GINS4,
ZCCHC9, USPL1, RPL37, DDX27, KANSL2, RPL7, HNRNPH1, ARFRP1, NUP35, GINS1, RBBP6, POTEG, COQ4, PFN1, ATP5F1A, NAPA, LSM8, MRPL10, SNRPB, WDR55, CMPK1, MRPL40, SNU13, MRPL36, DONSON,
RPL26, TOP2A, PFDN5, XRCC6, METTL14, GTF2A2, CHMP6, PCID2, NIFK, DNAAF10, TEFM, DCAF13, UTP18, TUBGCP3, PPAN, SUPT6H, EIF4E, GLE1, PPIL2, GFM1, PSMD8, PPWD1, RPL29, NEDD1, MRPL23,
NSMCE2, TSG101, RFC4, INCENP, PSMC6, WARS2, POLR1B, LTO1, GAR1, SCAP, CDCA8, YARS2, NDUFS8, DNLZ, XPO5, STX18, ATP13A1, UTP4, ATP6V1H, MDC1, MRPL17, SKA1, MRPL21, CENPM, DIMT1,
BUB3, EEF2, ARPC4, SNRNP27, IMP3, MRPS24, POLD2, DNAJA3, PA2G4, SUPT16H, RPS3, SPOUT1, MRPS6, GNL2, MCM6, ATP5F1B, UBA5, WDR1, PSMC4, STT3A, SUDS3, POLR3B, CFAP20, FTSJ3, MCM2,
TRIAP1, NDUFA13, CARS1, TSR1, NVL, PRPF8, RPS27, ATP2A2, POP5, PRPF31, TEDC2, RPS29, EIF3A, SNRNP70, KIF11, CENPL, POLRMT, TRAPPC3, CDC123, H2AZ1, VMA22, DMAP1, BRD4, NARS2, SRP54,
TPI1, NUP62, EIF4A3, RTCB, CDC27, PSMA4, PPP1R12A, DYNC1H1, ANKRD52, LSM4, PCDHGA4, LETM1, MAD2L2, PRPF40A, CDK2, TSEN2, SRRT, PRPF38A, RPL31, MED11, UQCRQ, PGS1, NUP54, PMPCB, HAUS8,
TTF1, PWP2, NXF1, PRPF4, GOSR2, RAD51, CHAF1B, USP7, DHX33, TINF2, CWC22, COG4, CTNNBL1, RARS2, RPL18A, NGLY1, GTF2H3, PTPA, NDUFAF3, RRM1, MSTO1, ZBTB17, CHORDC1, MIS12, RPUSD4,
DDX46, EIF5, THOC3, TIMM10, RPL27, BDP1, SMC3, INTS13, DCTN5, SOD1, MRPS18A, HSPE1-MOB4, SF3A3, VPS33A, PSMD4, SEC61B, LRR1, TTI2, DDX24, SNRPD2, EIF3B, DROSHA, SRSF6, EEFSEC, YJU2B,
CIAO1, PHF12, NSF, KANSL1, MRPS14, SMNDC1, TRIM37, RBBP5, POLR2H, SEM1, NRDE2, UTP25, UPK1A, BANF1, HSPA5, MRPL47, GTF3C5, SF3A2, GRWD1, CMTR2, PDCD11, RIF1, SPCS3, PSMA1, NDC80,
TADA3, CEBPZ, MRPL34, CDK1, CCDC59, SNRPG, MED4, TIMM29, FEN1, MRPL28, HNRNPK, GTF2B, MRPL9, HDAC3, RPS9, KAT8, EXOSC7, LTV1, ELOF1, TBP, PSMC2, TAMM41, PSMC5, RPS8, GPS1,
COX6C, GNL3, FUS, RPS21, ACSL3, PSMD2, FDX2, PEDS1, GEMIN6, CHMP7, DAP3, FXN, ROMO1, MRPS28, DHX36, VARS2, RPL35A, ENO1, METTL17, CFL1, THAP1, VPS72, WDR46, PNO1, IL1B,
SMC5, KDM8, GGPS1, SNF8, GTF3C3, GARS1, RTF1, MZT1, GUK1, MRPS25, VPS4A, UBA52, HNRNPM, WDR18, DPH3, SNAP23, EIF2B1, NUMA1, POLR1F, SLC25A26, STIP1, TUBA1B, DIS3, SMARCA5, GET3,
ATP5MF-PTCD1, RPS16, SMARCB1, MRPL54, PIGW, WEE1, SCO2, DHFR, RPL7A, SART1, PPRC1, BUB1B, CRNKL1, NCAPG2, RBM17, SACM1L, EWSR1, EXOSC6, TANGO6, NDUFS2, SOHLH2, WASF2, CCDC12, DDX55, TUBB4B,
COPS6, CMTR1, MRPS11, VMP1, RPLP1, NUP153, INTS2, SYS1, ZMAT5, RABGGTA, NDUFAB1, SNRPD3, BORA, WDR75, PPP2R1A, PCF11, GINS2, SRP19, ACTR2, TFAM, OSBP, CDK9, SRRM2, MTG2, NUF2,
DDX42, DDX56, RRP36, RPL28, CTCF, CFAP298, HYPK, CDC5L, ANAPC10, TMA7, VPS13D, INTS9, MED17, MAK16, ZNF574, ELOA3BP, CIAO3, SEC13, NOC4L, MCM4, SFSWAP, NOL8, TELO2, MED20, FURIN,
YEATS4, RPP21, RPAP2, PNKP, SGF29, WDR77, EMC6, EXOSC1, ELP3, MRPL42, COX17, CCNH, TWNK, DPH6, MRPS30, HEATR3, ELP1, CDT1, EED, MRPS18C, CHMP4B, DHX38, MDN1, ALG14, ICE1,
TOMM20, MRPL38, PLEKHG2, NPM1, CENPE, DPAGT1, TBCC, KATNB1, SGO1, EEF1B2, MCM3AP, PUF60, METTL16, KTI12, COPB1, HNRNPL, TARS2, VRK1, YBX1, HSPA9, NOL11, EMC1, SNIP1, NELFA, GPATCH4,
SDAD1, PYROXD1, GEMIN2, VHL, SNRNP40, NELFCD, CEP57, MRPS34, PSMD3, COASY, EXOC7, RRS1, CEP85, KIRREL2, TBCA, RPL23A, DDI2, MCM3, SLC39A7, HJURP, POLR2I, CDH11, RPA2, CINP, MRPL12,
TOMM70, PRPF3, RPS25, TNPO3, CCT5, NHLRC2, EIF3F, ADPRS, KIF2A, NGDN, ATP6V1A, FASTKD5, WDR24, CNPY2, POP7, NDUFV1, ZNF84, MTIF2, ACTR10, TRNT1, RPS26, HMGCS1, VARS1, MED26, SLC25A28,
STAG1, DDX17, PSMD6, CENATAC, AARS1, RRP15, MRPL33, MRPS23, NDUFAF5, CCNC, COX5A, ELP5, COPS3, RPL7L1, PCBP1, MRPL41, SREK1, SLC25A3, ZNF830, CCT3, NUBP1, SUMO2, HMGA1, DDX6, EBNA1BP2,
WDR4, SIN3A, EIF5A, REX1BD, TMEM258, SNAPC3, HSPE1, NPIPA5, FOXRED1, ANAPC15, NDUFAF1, AIRIM, POLR3C, POLE, ZNF665, EIF4A1, HECTD1, ELL, SASS6, ZNF143, TAF5, SRCAP, FDX1, RPN1, IPO9,
OIP5, PREB, SSRP1, COX15, RTEL1, VPS51, MRPS12, METTL3, TUBD1, SRP72, DCTN3, KIF14, NOL12, KIN, TMED2, TICAM2, CSE1L, CWC25, MDM2, STIL, LRRC2, RRAGA, WDR7, NAPG, LIN52,
SF3B6, NAA15, IPO7, HASPIN, LENG1, PPP4R2, NMT1, CHTF8, RPL35, AAMP, DARS2, NOL9, ARPC3, DDB1, CTU2, MIOS, DYNC1I2, HID1, RPS12, MTG1, THAP12, TAF12, MED6, COPS8, SAP130,
EIF4G1, NOP14, HSP90B1, UBR4, MCM7, NFYB, MRPS18B, ESPL1, RTKN2, NUTM2A, TAF13, ELAVL1, BRAT1, PAPOLA, H3-3B, CHERP, RBM18, SF3B3, MED31, CDAN1, TARDBP, EIF3G, COA5, NAF1, MASTL,
CRLS1, PPP4R3A, SNRNP200, SEMA6B, DCPS, CDC73, YKT6, TSEN34, CFAP410, EARS2, RANBP1, PRC1, ZNF407, MRPL22, DNM1L, SDHC, SCFD1, ARPC2, NUP155, RBM14-RBM4, TUBGCP6, COA3, CCRL2, CCND1, DDX19A,
MED7, NUP88, ARCN1, ATR, RPS7, FKBPL, CALHM2, PRPF18, EIF4G2, SEC62, NR2C2, POLR2G, CDK12, ZBTB7A, SDE2, DDX52, LIAS, NUP160, RPS14, ELP2, UBA2, DET1, CACTIN, SP1, GTF3C6,
MEPCE, ATP6V0B, ATP6V1G1, PARS2, ANAPC11, CLPB, ZFP36, RAD18, MRPL13, KAT5, TRIM6-TRIM34, CSNK2B, MRPL4, THG1L, POLR2B, RPL14, TRAPPC4, YJU2, TIMM13, KDSR, BMS1, EIF2B3, FOXD4L4, FUT8, SRPRA,
HSP90AB1, SEPSECS, LSM3, SCYL1, COG1, MED9, RNGTT, NARS1, ZPR1, MRPL3, CEP152, NDUFB4, ELP4, USP17L5, PPP1R15B, ERAL1, BRF2, PIK3R2, RPAP3, HSPA14, TMEM41B, CALM3, NDUFAF7, CENPN, MYBBP1A,
TBCD, ALG1, DTL, TRMT61A, COQ6, WNT2B, SON, MRPS31, CERS1, MRPS2, MTRNR2L1, PAM16, SAMD4B, MRPL43, DYNLRB1, RTTN, IST1, UROD, LRP5, RBM42, FMC1-LUC7L2, INTS3, LENG8, GET4, LIG4,
SDHD, SENP6, OXCT2, ATP5PD, ADAT3, PTPN11, MYBL2, TIMMDC1, MIS18A, ASF1B, YBEY, MED19, SNRPA, SAP30BP, MATCAP1, DENR, RBM22, DCTN6, MTERF4, TTC27, POLR2A, SH2B1, DDX47, DHX35, NEMF,
PNPT1, SF3B2, MPV17L2, EXOSC9, MRPS10, SETD1A, RBM8A, GSPT1, KRR1, UBE2D3, GADD45GIP1, ACTB, PISD, UQCR10, ZFR, H2AC12, SEPHS2, DLD, DDX5, DHX16, RRP1, UBE2C, CDK4, MARCHF5, HMGB1,
RPF1, FDXR, MED29, RNASEK, POLR2J, HEMK2, CWF19L2, TXN, POLE3, ABCE1, CDK11A, RPAIN, COG3, CYFIP1, TAF1C, MLX, PSMC1, RNF4, SKA3, NCBP2, NSUN4, RIOK2, SAP18, BCLAF1, PLA2G1B,
LINC03124, FBXL12, NDUFA2, ARID5B, NDUFB5, BYSL, TRAPPC11, MTRNR2L3, TRMT6, SMG6, RNF144B, SARS2, UBB, PRKRA, COMMD3, HNRNPF, GTF3A, ATP5PO, H2AC20, ACO2, BCL2L1, PUM1, TRMT10C, EXOSC3, RPS2,
ERCC2, MMS22L, XPO1, POLR2J3, RPS15, WDR25, UTP15, GSTP1, ZNF628, PDCD2L, CPSF6, NCAPD3, AHCY, RPTOR, ELOC, DOLK, COQ5, TRNAU1AP, WBP11, COPS2, MRPL45, C11orf58, ETF1, NUDT16L1, VPS45,
STN1, OR5A1, NHP2, UFM1, UQCRFS1, STX5, OLA1, PKM, GPN2, USP39, POLR2F, FARS2, CYB5B, H4C15, TLCD3B, FNBP4, GTF2H4, COG2, LIPT1, RPRD2, VPS29, CS, VDAC2, EIF5B, SMG7,
PCDHA1, MRPL27, USP36, TRAF2, MARCHF3, SUPT4H1, PSMG1, STYX, KIF18A, MRPL49, NOP9, KRTAP9-2, GFM2, USP5, NUBP2, ARGLU1, UBE2S, RTF2, RNF216, GTPBP8, GGT1, DNAJC8, FBXO5, ATG9A, RAB43,
TEX10, SMPD3, YEATS2, ORC5, SYVN1, USB1, WDR73, MOCS3, AURKB, AARS2, INTS15, ESS2, COX4I1, SPRTN, QRSL1, NDUFS3, EIF3M, N4BP2, AFG3L2, CCNK, PIK3R1, DDX39B, ATF4, NR1H3, POLG,
KMT2B, TOMM40, ZNG1E, PFDN1, STX4, PGK2, WASHC2C, GTF2H2C, CNOT3, EXOC8, CABIN1, ST20, ZNF644, FAU, STPG3, TUBGCP5, TAF3, NPY4R, GLRX3, TRIM28, CENPH, MRPL20, BSG, DCTN2, TAF10,
CIP2A, MAP3K11, MED28, PNN, TRA2B, RPL5, EDAR, CHMP1A, FCF1, BANP, OAZ1, TPR, CCT6A, MRPS7, UQCRC2, ZSWIM8, MRPL48, UBE2L3, PPP1R2, SIN3B, PDCD6IP, RPN2, CHMP3, DDX28, NUP43,
TAF1A, SRFBP1, PPP1R8, CA5A, NSMCE4A, NOL10, ADO, TOP1MT, MAU2, PPP2R3C, ECSIT, CCDC62, CHD8, ALG10B, P2RX7, CLASRP, TSFM, SLC25A19, BRCA1, EIF1AD, RBFA, H3C13, PRP4K, UBE2K, RNF19A,
PPP2R5B, NUDT17, IK, EIF3K, IGFBPL1, H3C14, SEC61G, ARID5A, IL1R2, C19orf53, PPIL4, DNAJB13, NRBP1, H2AX, CLCNKA, ZNF705G, MED10, HOXC9, NR2C2AP, KMT5B, ZNF721, RPRD1B, INHBE, BCS1L, NAT10,
ZBTB39, RPS19BP1, PDPK1, ABCF1, EXOSC4, NUP133, THOC7, MTO1, KLK12, EP400, NDUFA6, RNASE9, AKIRIN2, ISCU, RUMY1, ATG13, KAT7, ACTR3, AHCTF1, NDUFB8, PDE4DIP, ZNF507, FAM86B2, DIRAS3, CEP295,
GABPA, DPP3, CIT, DNAJC17, ZZZ3, NSA2, SLIRP, CUL1, WARS1, RTRAF, GMEB2, WAC, PLPP1, ATL2, TCOF1, ANKRD20A1, TSLIG2, POTEF, THOC5, H2AC13, GJB2, LPO, FASN, SNAPC5, ARSA,
USP17L13, RPS6, HAUS2, MGAT2, CPSF4, SSB, ERBB3, CNOT1, PLIN5, CHCHD1, VPS54, KIF2C, RPS27A, METAP2, CNTN1, HSPD1, GTF2A1, DRAP1, CLDN9, PPIH, DESI1, STARD4, NFRKB, DOCK7, IDH3A,
COX10, BLM, IRS2, EAPP, MCM10, WRAP53, VGLL2, METTL5, DUSP12, MRPL46, AFG2B, BIRC8, PSMA2, BRMS1, NCAPH, UNC50, CDC37, NDUFB9, CCDC117, PSMB11, HOXD13, BLTP2, JMJD6, BCL2L2-PABPN1, ATP5MGL,
DYNLL1, SIRT4, PHF5A, ENKUR, PSMG3, MRPL19, U2SURP, HS6ST1, ZNF70, IPO5, F2, FANCM, TSR3, MRPL50, DLX3, GGA3, ATP5F1C, ZG16, METAP1, AGPAT2, REST, UBE2V1, BRI3, TPT1, FLCN,
GMFG, MRPS22, DNAJB6, YTHDF2, DGCR8, RMI1, CENPK, PIGS, ATAD3A, FIP1L1, SCARF2, NOP53, PLA2G5, CUEDC1, BID, IDI1, ZRANB1, SUCLG1, ANKLE2, SLC22A17, SHISA5, NDC1, XRCC2, PPP6C, TAF5L,
GNL1, LAMTOR3, TMEM202, RSPH6A, RAB35, GPR61, ADGRE3, DRC5, RPSA, SLC16A1, UPF2, SRRM1, RHOA, PTP4A1, TLE2, TMEM179B, MTFMT, NOSIP, PRORP, EIF2S2, NUP107, SP2, LCN12, CNIH2, CPAP,
KCNA10, RBM5, GGTLC2, TMEM151A, PTTG1, DCUN1D1, CCDC169, CCDC86, EPM2AIP1, DGCR6, RRP7A, RND2, LRRC55, MTREX, LAMTOR2, ANKRD39, GEMIN4, EDF1, LIG1, ERBB4, STRIP1, SGMS2, DDOST, EIF3J, BAP1,
DCTN4, AATF, IRX6, RMND1, LMNB1, KCNQ2, NUBPL, GGT5, GGTLC1, DUOXA2, PIP4K2C, UBE3D, AK4, POMP, TTC7B, UNC45A, STXBP3, PUS3, MRPL16, SNAPC4, RPGRIP1, SLC2A8, TSSK4, SIPA1, B3GAT3,
DDX54, CITED2, LAMTOR5, ITGA5, NUDT4, TARS1, EFNA3, KCTD13, MYO1A, OR11H4, EMC2, SAE1, PMF1, RPL10A, NFKBIB, SLC39A10, EEF1G, VEZT, SPRR2B, DRC2, EMC9, H4C11, VCPKMT, TMIGD2, PSMB6,
NUFIP1, SIVA1, PAXIP1, RACGAP1, SPNS1, SLC35C1, NELFE, SDF2, SNRNP48, TEKT2, FTL, SLC7A10, PPA2, DDX19B, LRP3, UNC119, RAB1B, CFAP144, GATB, MYO1E, PWP1, NDUFC2-KCTD14, CCSER1, GJA1, PI4KB,
HAUS5, TRPC6, BET1, ZBTB35, PSPC1, GPHRA, CEP192, TMEM177, SPMIP6, LGALS9B, MARCHF9, PPM1G, E2F3, EFTUD2, COPG1, RPS3A, REXO1, PPP1R7, PTCD3, CYP4B1, BCAS3, GTF2E2, EPRS1, RELA, GPHA2,
RAB36, TAMALIN, LTB4R2, GALR3, TIMM50, ZNF771, PDLIM7, FSAF1, EPS8L2, RIN1, MZF1, MED22, KHSRP, PTRH2, LCE1A, PITRM1, FICD, ZNF839, ATP5F1E, SYBU, CENPC, RPL36AL, NDUFS7, CCAR1, RNF31,
H2AC7, EHBP1L1, ZNF552, LSR, FDPS, YPEL1, NBAS, NUP58, RFC2, PPP1R35, ANKRD42, NUDCD2, MRPL30, CTDNEP1, PET117, OTX2, TCEA2, CPSF1, PLGLB1, CCNP, OGFR, PIGB, THOC1, PCDHA8, POLE4,
GP1BB, RPL17, FAM229A, FBXL19, VCL, OR8I2, DNTTIP2, PPY, RSRC2, DSN1, GATAD2A, PIGM, ARMH3, MYO1F, CCP110, TMEM209, PEX11B, CTR9, RFWD3, GCN1, YIPF3, EOMES, TCERG1, EMSY, LUC7L3,
SURF1, ATG14, PDCL3, MAZ, POLR3F, MINDY1, UBTF, TRIM8, PCDHB3, SDF2L1, TTK, RBM12, TTC9C, HPS6, MMP24, MARS1, PGLYRP1, DNAJC11, PCDHB5, CASR, SPTSSA, CGB2, CTDSP1, GNAT1, NDUFB6
